CRCGN016_MCF10A.TP53.M_24H:L07
Homo sapiens, Harmonizome dataset Carcinogenome Chemical Perturbation Carcinogenicity Signatures

fd & c blue no. 2 99.8 um perturbation at 24 h in MCF10A.TP53.M (Carcinogenome)

Set type: small molecule perturbation
Association: gene-small molecule perturbation associations by differential expression of gene following small molecule perturbation
Measurement: gene expression by L1000 assay

Increased expression (13):
- AMDHD2 (amidohydrolase domain containing 2)
- INPP4B (inositol polyphosphate-4-phosphatase type II B)
- MAMLD1 (mastermind like domain containing 1)
- KIF5C (kinesin family member 5C)
- MNAT1 (MNAT1 component of CDK activating kinase)
- TBX2 (T-box transcription factor 2)
- SPAG4 (sperm associated antigen 4)
- BAMBI (BMP and activin membrane bound inhibitor)
- RIC8A (RIC8 guanine nucleotide exchange factor A)
- SIRT3 (sirtuin 3)
- CASP7 (caspase 7)
- TPD52L2 (TPD52 like 2)
- TAOK3 (TAO kinase 3)

Decreased expression (5):
- GRWD1 (glutamate rich WD repeat containing 1)
- UFM1 (ubiquitin fold modifier 1)
- STUB1 (STIP1 homology and U-box containing protein 1)
- TUBA4A (tubulin alpha 4a)
- TKT (transketolase)
